# asthma DOID-2841 human GSE27011 sample 568

Organism: Homo sapiens
Source: Enrichr library Disease Perturbations from GEO
Set type: genes differentially expressed in disease samples or models against controls
Resource: http://www.ncbi.nlm.nih.gov/geo/

Up-regulated or higher (293):
ABAT, ABCA5, ACTA2-AS1, ACTR3C, ADAM20, ADAM20P1, ADAMTSL4-AS1, ADGRE4P, AGPAT4-IT1, AKAP5, AKR1C3, ALG1L9P, ALOX15, ANGPTL1, ANKRD20A1, ANKRD20A11P, ANKRD20A12P, ANP32A-IT1, ARHGAP15, ARHGAP24, ARL15, ATG7, BMS1P20, CAPNS2, CCL4L1,
CD9, CDK14, CELF2-AS1, CENPC, CHI3L1, CLC, CLTC-IT1, COL19A1, COP1, COX20, CPEB2, CWF19L2, CXCL8, CYP4F12, CYSLTR2, CYTOR, DACH1, DAPK2, DHRS9, DIAPH2, EHMT1, ERAP2, ERICH1, ERV3-1, FAM133B,
FAM133CP, FAM174A, FER, FLJ16734, FLJ38379, FLJ42393, FLJ44124, FOLR3, FRRS1, FRY, GAFA2, GAFA3, GLMN, GNG11, GNG2, GOLGA8T, GP9, GPR141, GPR21, GPR52, GRAMD1C, GTF2E2, GTF2H2B, GUCY1B1, GUSBP2,
GUSBP3, GZMB, HERC5, HIBCH, HLA-DRB4, HNRNPA2B1, HNRNPA3, HSH2D, IFI44, IFI44L, IFIT1, IGIP, IKBIP, IL12RB2, IL15, IL23R, IL33R, IMPA1, KIAA0825, KIF27, KIN, KIR3DL1, KLRC1, KLRC4-KLRK1, KLRF1,
KLRG1, KRT5, LGALS12, LILRA3, LILRA4, LINC00189, LINC00299, LINGO2, LIPN, LOC100127886, LOC100128175, LOC100128644, LOC100128751, LOC100129884, LOC100130428, LOC100131131, LOC100131541, LOC100131826, LOC100132005, LOC100132099, LOC100133106, LOC100133299, LOC100133315, LOC100287934, LOC284581,
LOC389607, LOC642947, LOC653080, LOC729603, LPP, LRRC37A3, LRRFIP1, MAB21L3, MACF1, MCTP2, MIR103B2, MIR15A, MIR197, MIR21, MIR211, MIR29B2, MIR29C, MIR30E, MIR32, MIR3667HG, MIR492, MIR600HG, MIR646HG, MIRLET7F1, MNAT1,
MPHOSPH6, MRFAP1L1, MX1, MYBL1, MYL9, NBPF8, NDUFA5, NKX3-1, NOTCH2NLA, NPCDR1, NPIPB3, NRIP2, OCR1, ODF2L, OR52K1, OR52K2, OR52K3P, ORM1, OTUD6B, P2RY2, PANK2, PARGP1, PARP14, PAX8-AS1, PCDHA6,
PDE4D, PHC1, PHC3, PIK3R6, PLGLB1, POLR1HASP, PPBP, PPIAL4C, PPIAL4G, PPP1R12B, PPP1R17, PRDM5, PRKG1, PROS1, PRPF18, PTBP2, PTPN2, PTTG2, PWAR6, RALGAPA2, RAPGEF1, RNASE2, RNASE3, RNF5, RNU105B,
RNU4-1, RNU4-2, RPE, RPEL1, RPL21P44, RPPH1, RPS20P27, RPS9, RRS1, RSAD2, RUFY1, SAMD3, SAMD8, SCARNA10, SCARNA4, SEPTIN14P20, SH2D1B, SKAP2, SLC15A2, SLC29A1, SLC5A3, SLC60A2, SLED1, SMA4, SMG1,
SMG1P2, SMG1P3, SMG1P5, SMG1P7, SMPD3, SNAPC1, SNAPC3, SND1-IT1, SNORA1, SNORA16B, SNORA2A, SNORA55, SNORA59A, SNORA70F, SNORA70G, SNORA74A, SNORA80E, SNORD116-6, SNORD14C, SNORD45C, SNORD56B, SNORD6, SNORD64, SNORD94, SPDYE5,
SPRR2G, SUMO1P3, SYNE1, SYNE2, SYTL2, TAFA2, TAPT1-AS1, TAS2R13, TAS2R14, TAS2R19, TAS2R20, TAS2R3, TAS2R31, TAS2R4, TAS2R43, TAS2R45, TAS2R46, TAS2R5, TAS2R50, TMEM14EP, TMEM168, TMEM272, TMEM50B, TNFAIP8, TRA2A,
TSLIG3B, TUBA3E, TXK, TYW5, UTRN, UTS2, UTY, VNN1, VNN3P, VPS37A, VSTM1, WLS, XKR3, ZBTB20, ZBTB37, ZNF117, ZNF14, ZNG1F

Down-regulated or lower (307):
ABCC13, ABCC4, ABCG2, ACBD3, ADGRG7, AK5, AKR1E2, ALDH18A1, ALDH5A1, ALPL, ANK1, ANKRD22, ANLN, APOO, ARG1, ARHGAP11B, ARHGAP42, ARHGEF12, ARRDC4, ASCC2, ASPM, BAG1, BCCIP, BCL2L1, BCL2L13,
BPI, BRIP1, BTN3A2, BUB1, C9orf78, CAPRIN2, CAPS2, CCDC15, CCNB2, CCRL2, CD177, CD180, CD1C, CD1E, CD200, CD4, CDC42BPA, CDC6, CDCA7, CDH1, CDKN3, CEACAM6, CEACAM8, CENPE, CLIC2,
CMBL, CPA3, CPM, CPVL, CR1L, CR2, CRISP3, CTLA4, CTSH, CXCL10, CYBRD1, DCLRE1B, DDX11L9, DDX20, DEXI, DLGAP5, DMTN, DNA2, DNAJB2, DNAJB4, DPAGT1, DTL, DUSP10, E2F2, EGR1,
EIF1B, EIF5AL1, ELOF1, EPB41, EPB41L4A, EPB42, EPS8, ERMAP, ETFBKMT, FADS2, FAHD1, FAM153CP, FCER1A, FECH, FKBP8, FLACC1, FOS, FOSB, FOXO3B, FOXO4, FPR3, GALNT5, GAS2L3, GASK1B, GCLC,
GCOM1, GCSAML, GID4, GM2A, GPA33, GPR146, GPR15, GPSM2, GSPT1, GSTM1, GSTM3, GYPB, GYPE, GZMK, H2AC14, H4C13, H4C9, HBM, HDC, HEBP1, HEMGN, HEPACAM2, HLA-DRB3, HMBS, HOXB2,
HP, HSP90AA6P, ICAM1, IDH3A, IFIT1B, IFT70B, IGF2BP2, IGHA1, IGHD, IGKV3-20, IGLJ3, IKZF5, ITGB8, JAZF1, KBTBD7, KIAA1586, KIF14, KIF15, KLF4, KNL1, KTI12, LINC02915, LOC100133207, LOC285847, LOC339803,
LOC441259, LOC645195, LTF, LY86, MAK, MAP2K3, MAPK8IP1, MARCHF3, MELK, MICAL2, MIMS2, MIR519B, MKI67, MMP8, MMP9, MND1, MOSPD1, MS4A2, MS4A3, MSR1, MXI1, MYB, MYL4, NAAA, NBPF4,
NCBP2AS2, NEDD4L, NFIA, NID1, NIPAL2, NKAPD1, NPRL3, NR4A2, NUP62CL, NUSAP1, OAT, OBP2A, OLFM4, OR2T8, OR2W3, OR6K3, OSBP2, PDK2, PDZK1IP1, PHF7, PHLPP2, PI3, PIK3IP1, PIK3R3, PIM1,
PITHD1, PKD1P1, PLA2G7, PLEK2, PLK1, PLK2, PLK4, PLPP6, POLE2, POLL, POLR1D, PRPS2, RAB2B, RAB3IP, RANBP10, RFPL4A, RHCE, RING1, RNF10, RNF14, RNF26, RNU5A-1, RPH3A, RPIA, RPL22L1,
RPL27A, RUNDC3A, SERPINB10, SESN3, SFRP2, SGO1, SIDT2, SLC14A1, SLC18B1, SLC22A16, SLC27A2, SLC38A5, SLC48A1, SLC66A2, SLC6A8, SLFN14, SMG8, SNHG1, SNORD102, SNORD20, SNORD22, SNORD25, SNORD26, SNORD27, SNORD30,
SNORD36B, SNORD38B, SNORD49B, SNORD50B, SOX6, SPC25, SPCS2, SPP1, SPTA1, SPTB, SRD5A3, SRRD, SSTR5-AS1, STIL, STOX1, SWT1, TAMM41, TARP, TBC1D22B, TCN1, TCP11L2, TFDP1, TFRC, TLCD4, TLR5,
TMEM63B, TMOD1, TMT1A, TNS1, TOB1, TRAK2, TRGC2, TRGV5, TRGV7, TRIM10, TRIM58, TRIM64B, TSPAN5, TSPAN7, TTPAL, UBE2O, UBR7, UBXN6, UTP4, VAV2, VN1R1, XK, YOD1, ZC3H12B, ZKSCAN7,
ZNF266, ZNF382, ZNF577, ZNF626, ZNF772, ZNF845, ZRANB1

Study: GSE27011
